Gene list: CPC002 HA1E 6H-BRD-K80348542-10.0
Species: Homo sapiens
Database: Enrichr library LINCS L1000 Chem Pert
Set type: genes differentially expressed after treatment with a drug or compound
Resource: https://clue.io/

Up-regulated or higher (155):
ARID4B, JPT2, GOLGA2, OSGIN1, HDAC6, ZWINT, ANGPTL2, KAT8, RAB3GAP2, COMMD10, EN1, ALDOC, SRSF11, ABCA6, ZNF813, FUT6, NPAS2, EHD2, CYP4A11, EHMT1, BAG4, PRCP, CRBN, DR1, HEMK1,
CENPF, HNF4G, GRM5, YWHAH, GALNT2, GPR107, TCF3, HOMER2, ADAM2, AGPAT5, CALU, EVL, HAB1, RGS2, DNAAF2, PTMA, CSTF2T, CD4, UBQLN2, BEX4, XRCC5, CCR9, EIF2AK1, CA4, AKR1B1,
CHST2, SMNDC1, CYP3A7, NOX1, CD58, EPHA3, SH3BP5, NR1H2, C1orf54, DNAI1, ADRA2B, CNPY3, CDK13, GINS2, GPC1, CTRL, CD28, ACTN1, ARID5B, ATP2B3, CREB3L1, H2BC5, AMBRA1, QKI, VAPB,
GZMA, HOPX, HFE, UGCG, PIK3R4, SPR, LIPA, BIN1, SYK, CASP6, GRIN2A, BCLAF1, ARHGAP35, DDX17, OPCML, GGCX, ADRA2A, PWP1, PPFIBP2, UTP14A, PPP1R17, DYRK1B, TBC1D31, BAP1, IGFBP1,
CACNG4, THY1, ACTL8, FOLH1, PLK1, ATXN2L, FGFBP1, TSKU, ALDH7A1, ABCA5, ABCF2, GIN1, FAM149B1, GYS1, ATP1A1, ATAD3A, ARAP3, GUF1, CCDC59, ATXN1, KIF5C, GGA2, GNAT1, ARL2BP, APOE,
DHRS7, C7, FBXL12, BIRC5, FAIM, RASA1, FUS, AQP1, C11orf71, ADO, FLNC, AMDHD2, CD3G, ADAMTS7, NPRL3, GARRE1, BMP15, NUP50, CACNG5, TBXA2R, CCL5, FGF6, CCL18, ARHGEF17, ADNP,
ATG9A, KCNK1, XBP1, CALM1, GALNS

Down-regulated or lower (108):
- ARHGAP25 (Rho GTPase activating protein 25)
- DICER1 (dicer 1, ribonuclease III)
- RFX5 (regulatory factor X5)
- CIB2 (calcium and integrin binding family member 2)
- ASB8 (ankyrin repeat and SOCS box containing 8)
- TSPAN3 (tetraspanin 3)
- FBXL6 (F-box and leucine rich repeat protein 6)
- FLAD1 (flavin adenine dinucleotide synthetase 1)
- DPY19L2P2 (DPY19L2 pseudogene 2)
- SBSPON (somatomedin B and thrombospondin type 1 domain containing)
- CNGB1 (cyclic nucleotide gated channel subunit beta 1)
- SUB1 (SUB1 regulator of transcription)
- CALY (calcyon neuron specific vesicular protein)
- CCL19 (C-C motif chemokine ligand 19)
- CLTCL1 (clathrin heavy chain like 1)
- OR10J1 (olfactory receptor family 10 subfamily J member 1)
- NREP (neuronal regeneration related protein)
- FOXM1 (forkhead box M1)
- IDUA (alpha-L-iduronidase)
- EML3 (EMAP like 3)
- ATF4 (activating transcription factor 4)
- CLEC2B (C-type lectin domain family 2 member B)
- MELK (maternal embryonic leucine zipper kinase)
- DOCK6 (dedicator of cytokinesis 6)
- BSPRY (B-box and SPRY domain containing)
- EID1 (EP300 interacting inhibitor of differentiation 1)
- DVL1 (dishevelled segment polarity protein 1)
- ALDH9A1 (aldehyde dehydrogenase 9 family member A1)
- CHD3 (chromodomain helicase DNA binding protein 3)
- ITGA2 (integrin subunit alpha 2)
- ERAL1 (Era like 12S mitochondrial rRNA chaperone 1)
- FOXG1 (forkhead box G1)
- ELK4 (ETS transcription factor ELK4)
- CLEC1B (C-type lectin domain family 1 member B)
- TRIM2 (tripartite motif containing 2)
- BIRC2 (baculoviral IAP repeat containing 2)
- CMKLR1 (chemerin chemokine-like receptor 1)
- EHD1 (EH domain containing 1)
- CENPC (centromere protein C)
- CRY2 (cryptochrome circadian regulator 2)
- EZR (ezrin)
- DNASE2 (deoxyribonuclease 2, lysosomal)
- USP14 (ubiquitin specific peptidase 14)
- ADD3 (adducin 3)
- IGHM (immunoglobulin heavy constant mu)
- CDC42EP3 (CDC42 effector protein 3)
- RRN3 (RNA polymerase I transcription factor RRN3)
- CCNC (cyclin C)
- CRYBB1 (crystallin beta B1)
- GABRR2 (gamma-aminobutyric acid type A receptor subunit rho2)
- GAPDH (glyceraldehyde-3-phosphate dehydrogenase)
- KNOP1 (lysine rich nucleolar protein 1)
- CRB1 (crumbs cell polarity complex component 1)
- ZNF83 (zinc finger protein 83)
- SPDL1 (spindle apparatus coiled-coil protein 1)
- TP53BP1 (tumor protein p53 binding protein 1)
- F3 (coagulation factor III, tissue factor)
- FAM182B (family with sequence similarity 182 member B)
- AGPAT2 (1-acylglycerol-3-phosphate O-acyltransferase 2)
- DSP (desmoplakin)
- HFE (homeostatic iron regulator)
- DUSP26 (dual specificity phosphatase 26)
- C5 (complement C5)
- H2BC8 (H2B clustered histone 8)
- HSD17B12 (hydroxysteroid 17-beta dehydrogenase 12)
- SUGCT (succinyl-CoA:glutarate-CoA transferase)
- EVA1B (eva-1 homolog B)
- CRTC3 (CREB regulated transcription coactivator 3)
- PTPRC (protein tyrosine phosphatase receptor type C)
- GPR161 (G protein-coupled receptor 161)
- ACAA1 (acetyl-CoA acyltransferase 1)
- CPNE6 (copine 6)
- DNPH1 (2'-deoxynucleoside 5'-phosphate N-hydrolase 1)
- ALPL (alkaline phosphatase, biomineralization associated)
- CD74 (CD74 molecule)
- CSNK2A1 (casein kinase 2 alpha 1)
- CALR (calreticulin)
- RETREG2 (reticulophagy regulator family member 2)
- GPR88 (G protein-coupled receptor 88)
- IGF2R (insulin like growth factor 2 receptor)
- SDHAF3 (succinate dehydrogenase complex assembly factor 3)
- FASTKD1 (FASTK mitochondrial RNA regulator 1)
- GTF3A (general transcription factor IIIA)
- AJAP1 (adherens junctions associated protein 1)
- HOXD10 (homeobox D10)
- HLTF (helicase like transcription factor)
- BLNK (B cell linker)
- DPT (dermatopontin)
- DACH1 (dachshund family transcription factor 1)
- ZNF586 (zinc finger protein 586)
- CALM1 (calmodulin 1)
- OGT (O-linked N-acetylglucosamine (GlcNAc) transferase)
- PSMB10 (proteasome 20S subunit beta 10)
- PLPP1 (phospholipid phosphatase 1)
- FGFR1 (fibroblast growth factor receptor 1)
- CTSD (cathepsin D)
- HSPH1 (heat shock protein family H (Hsp110) member 1)
- ATP5MJ (ATP synthase membrane subunit j)
- ALDOA (aldolase, fructose-bisphosphate A)
- CBLB (Cbl proto-oncogene B)
- COPB2 (coat protein complex I subunit beta 2)
- CABP5 (calcium binding protein 5)
- ADH5 (alcohol dehydrogenase 5 (class III), chi polypeptide)
- COPS2 (COP9 signalosome subunit 2)
- INF2 (inverted formin 2)
- ING1 (inhibitor of growth family member 1)
- BBS4 (Bardet-Biedl syndrome 4)
- DBR1 (debranching RNA lariats 1)
